# Pgk1 Spk2 Granular Ovulation GSE146856 1

Organism: Homo sapiens
Source: Enrichr library RNAseq Automatic GEO Signatures Human
Set type: genes differentially expressed between conditions of a GEO RNA-seq study

Up-regulated or higher (250):
PRAG1, TFEC, TNFRSF1B, RASSF1, CCND2, KLF4, PITPNM2, TYRO3, JAM3, PITPNA, AKR1C3, BIRC5, ANXA10, AFP, CARD11, IFITM1, CDC25A, PHETA1, IFIT1, HMOX1, FAM89A, PPME1, BLCAP, PDSS1, RAB11FIP5,
IRAK1, DUSP5, UCP2, MAGEA1, HKDC1, CYP4F11, MARCHF4, HBEGF, DKC1, CPVL, DUSP3, GPAT3, TRIM26, CYCS, EFHD1, IFI44L, GIT1, DIRAS3, SPATS2L, MGLL, RAP1GAP, CCND3, PPM1K, KIAA0319, ZDHHC18,
ARL2BP, PLEKHA7, CCNE1, NOP16, TATDN2, CENATAC, SMAGP, LIMK2, FAS, PPIF, SYBU, OASL, TACR1, NECAP2, RALB, SPHK1, ZNF134, TCF19, MX2, PCDH10, HIC2, C1orf115, CCL26, TIGAR, C5AR1,
LYPD1, E2F2, HSPB8, BST2, IL7R, QRICH2, ALG5, RHBDL3, KCTD8, EMC3-AS1, CHN1, ANKRD1, RUBCN, TEX30, SACK1G, CDC6, LETM1, ATP6V0A4, LINC02693, LIPH, CD36, EVA1A, GPR157, PNMA8A, AKR1B10,
HNRNPAB, PDE4A, PAIP1, TACR2, AKR1C1, SPP1, CSRNP1, RAB15, RELT, BORCS7, CBX6, B4GALNT1, SLAMF7, IFIT2, YRDC, PNO1, OAS1, DLEU1, TCTA, PEA15, INPP5A, TJP2, MRFAP1L1, MRPL15, GPATCH4,
C6orf47, GREB1, ZDHHC16, HERC6, IPPK, MAGEA12, AKAP1, APOL2, GNG11, TRIM16L, SMG5, TRAPPC14, ID4, DUSP4, NDUFAF4, LYSET, IFIT3, SLC25A25, CASP7, NQO1, ZWINT, AEN, MAFG, NAA15, DNAJA1,
PPARG, MX1, RP11-295K3.1, APLN, DUSP14, SLC5A6, FAM222A, PITHD1, INPP1, SH2D5, RGS7, PARP9, C3orf52, ELMO1, PREX1, AKT1, OAS3, LYAR, LBH, OSGIN1, RAPGEF1, SLCO2B1, DGKG, CENPO, MSX1,
VDR, IFITM10, CHAC2, PTHLH, TCEAL7, GPX3, ELAPOR1, IFI6, ZNF114, ANKRD52, THNSL2, PDE2A, CELSR1, NR0B1, TCF21, CFH, RAB5IF, SHISAL1, CFHR1, GSKIP, SLC27A4, IRF9, USP18, CDR2L, WDR77,
GCLM, KIF7, IFI27, ZDHHC14, TAP2, SMCO4, DPH2, RRAGC, OAS2, PLXNA1, PRRG4, SRXN1, DHX34, ARHGAP25, AFAP1L1, SACK1H, EXO5, TMEM201, IL13RA2, TIMCC, STAC, MCM6, HSPH1, RSAD2, E2F1,
ARMCX2, STK40, HERC5, CDH24, IFI44, GLP2R, H2AC6, GLA, ADAP1, TRIM16, STX3, CSF2RA, AMZ1, FOSL1, RAD51, AIFM2, ISG15, ADD2, CCNJL, AMIGO2, FABP5, CYTH1, ANGPTL4, MLXIP, BAK1

Down-regulated or lower (250):
FKBP9, CIRBP, BTG1, APLP1, SPARC, DHCR24, FILIP1L, CDCP1, LTF, SPOCK1, SGSM2, MMP24, KCNS1, CEMIP, KLHL36, GPRC5A, FGGY, SORBS2, BST1, ANKRA2, ABCA1, EFNB1, CFB, FADS2, MYLK,
COL1A2, XBP1, NOTCH3, HEPH, P2RY8, CNTNAP1, GALNT15, FAM167A, ACBD4, BHLHE40, MN1, PRSS12, PTGIS, AGRN, CLSTN3, MLPH, KRT81, LDB2, FZD4, ING4, LMAN1, TM4SF1, PDZRN3, CELSR3, SQLE,
TNFRSF19, PBXIP1, EGR1, PCYOX1L, ABCA7, MYBPH, CELSR2, LMCD1, NRXN3, LPIN1, SLC4A7, HBP1, HPD, CA9, PHYHD1, PGRMC2, PNRC1, SEMA3B, KRT19, SLC14A1, ZFP36L1, TNFRSF11B, FER1L4, NTM, ADAMTS10,
KCNMA1, SBSN, MID1IP1, PGK1, ACKR3, TNC, MATN2, ADM2, THBS2, SMTNL2, CSDC2, ARSD, CCDC190, COL4A2, SMPD3, SCD, ASNS, HMGCS1, FADS1, LIPA, ICA1, PADI2, CNN3, MICAL2, LTBP4,
VCAM1, NMT2, MEST, DDIT4, TSC22D3, ITGA7, TMEM158, RCN1, PTN, CHI3L1, PDE1C, PPIL6, UGCG, CCDC80, LOXL1, SARM1, EXOC4, PLAT, ATG16L2, ADAMTSL4, CD24, STEAP3, DHCR7, PDGFRB, PTPRS,
ALDH1L2, EFEMP1, MMP11, LAMA5, COL1A1, RAB39B, PDE1A, IGFBP1, IER3, TDRKH, NPR3, MXI1, GSDME, PDIA3, LDLR, SREBF1, PTGIR, PDIA4, PTK2B, TIMP2, COL8A1, IGFBP5, MAML3, HSD17B8, DDR1,
MSMO1, ADAMTS2, HSPG2, COL3A1, COL5A1, STARD4, PIK3IP1, ACAD10, TNFRSF21, C3, GJA1, KLF9, ARHGEF2, STAC2, ACSS2, CHRDL1, IRF2BP2, HERPUD1, VASH2, PAN2, PSG1, TMEM151A, MR1, RDH11, AARS1,
SUMF2, INSIG1, ARHGEF9, RORC, SPEG, OSTC, FCHO1, TCEA3, UNC5B, TMEM154, WNT2B, ST3GAL5, NRBP2, TXNIP, MSH5, CPA5, PRSS23, PALMD, TRAF1, ADM, LRP1, ARNT2, GPR173, ANXA8, CD244,
INHBA, TSPAN31, ARID5B, FBXO32, PBX1, OSR1, TFB1M, MAP3K12, ANXA8L1, LAMA4, NFIB, UPK3B, DENND2A, FIBIN, ALDH6A1, CAMK1G, F3, DRC11, SCD5, PADI3, LOXL2, GAS1, INPP5B, NFASC, CD200,
CBS, PSG5, MOXD1, PPL, CCBE1, SLC12A8, PIM1, KRT86, NID2, CLDN11, KRT15, TENM2, BCL9L, RPS6KA2, MKNK2, FSTL1, RAB11FIP4, APOLD1, FDFT1, SDC4, SOX4, FASN, BNIP3L, RGS4, BDKRB2

Study: GSE146856
